Set: 14d BBZ
Species: Rattus norvegicus
Database: Enrichr library TG GATES 2020
Set type: genes differentially expressed in rat or human cells and tissues after a compound
Resource: https://toxico.nibiohn.go.jp/english/

Genes (175):
Plekhb1, Hycc2, Gsta4, Ugt2b34l1, Hspb8, Oxsm, Wsb1, Tfrc, Trib3, Fgl1, Selenbp1, Sqstm1, LOC501038, Epha3, Kxd1, Cystm1, Arpp19, H6pd, Traf1, P2ry2, Npas2, Cyfip2, Rnf144b, Adh4, Gclc,
Ppil4, Cryl1, Acp3, Epha4, B3gnt2, Eri2, Aldh1a7, Aldh1l1, Idnk, Cavin3, Creg1, Lurap1l, Gtpbp10, Cav2, Thumpd1, App, Tspyl4, Onecut2, Sbk1, Slco1a4, Riox1, Jchain, Ect2, Cmya5, Tp53inp2,
Lpgat1, Pggt1b, Il7, Slc17a3, Ninj2, Pck2, Ccnb1, Adgrg2, Klf12, Entpd5, Aldh1a1, Crem, GM14744, Slc35e3, Erg28, Ca8, Cdkn3, Nqo1, Mdfic, Ccnd1, Styxl1, Mrpl49, Bcl2l11, Eci1, Slc34a2,
Bbs2, Cep295, Ahctf1, LOC100912041, Acsm2, Me1, S100a9, Apex1, Hmgcr, Hsd17b2, Cyp2j4, Akr1b15, Ca2, Anxa7, Cyp8b1, Pdzph1, Ccl21, Top2a, Cmss1, Atxn1l, Foxa3, Sbspon, Slc46a1, Abhd2, Apoa4,
Snx10, Rab30, Cyp17a1, Rbm15, Poteml2, Atp5if1, Stim2, Inhba, Hdhd2, Ccna2, Onecut1, Tmx4, Abcc9, Thnsl1, Ugt2b1, Hmox1, Mix23, Txnrd1, Abcg5, Slco1a6, Slc48a1, Gclm, Dap, Prkab1, RPS4L,
Slc26a1, Gstp1, Asb5, RT1-S3, Osgepl1, Htatip2, Gstm4, Ube2c, Gsr, Glyatl2, Lgalsl, Ptgr1, Ugp2, Gsta3, Bdh2, Calr3, Cyp4a1, Abcg8, Ociad2, Bbs5, Ephx1, Slc16a1, Sez6, LOC102546992, Ugt2b7,
Slc38a2, Neu2, Atf5, Lox, Lactb2, Rangrf, Bcl3, Stk4, Sorl1, Reep6, Aspa, Icoslg, Il1r1, Ech1, Rt1-ec2, Akr7a3, Rprm, Obi1, Mgst2, Cmtm6, Inhbe, Ugdh, Gldc, Psph, Ceacam1
